SHANK3
Homo sapiens, CM4AI KOLF21J CRISPRi Gene Perturbation Atlas, Harmonizome

Up-regulated genes (204):
ADRA2C OR13H1 SUN3 SLC1A7 GRP PDP1 CKAP2L DHRS7C CLEC14A DERPC FMOD RXRG DAND5 CD58 BTNL3 CATSPERZ FAM90A1 PDCD5 ZMYND15 CHD8 KCNV1 CIMIP3 METTL1 TCERG1L C9orf50
TMEM132D TBX1 IRX5 MAPDA GRIA3 SPMIP3 TNFSF18 PROX2 CD80 IL17C PI4K2B RAX CATIP C17orf113 AMN TMEM40 TM6SF1 SLC5A6 SLX4IP FLRT2 SPATA3 DCTN6 SLC6A12 GPR142 FASTKD4
SCGB3A1 TDRD9 OR51B5 DAGLB OTP CTXND2 HRCT1 DAW1 LOC122319696 SORL1 GJA10 HBA2 COL15A1 DRAXIN ADRB1 P2RX6 CD6 IHO1 OCM2 GCOM1 C4orf54 C11orf91 RND3 SLFN11 SIRPD
ADH1A LGALS9C ABCC12 MYF6 PRB1 SERPINA10 BTNL8 TTC9B KCNT1 PDF CGRRF1 FOXA2 BCAT1 TBC1D3I LRP12 CDSN AZI2 NLRP6 ZMYND10 IL10RA TCIM EXOC1L NUTM1 USP31 SPI1
ELK1 MYH3 TMEM100 C1orf185 PCYOX1 ZNF559 SAA4 GBA3 DUSP5 TRIM9 OR6J1 TCP11 CLRN1 PAX2 GTF2IRD2B SCN2B LRRTM1 SPSB1 ART4 NUTM2B GOLGA8H CDX1 COMP ECM1 MEFV
ZNF513 GLRX3 WFDC12 ADAT3 FAM187B RSPH10B2 PLCH1 PMPCB TSHZ1 GALNTL5 CHRNA6 KCNA1 PNPLA1 LIPJ FCMR HRH1 MOS STMND1 ZNF703 CAPSL GCNT3 PLVAP ZNF648 GPRASP3 NPPB
SLC6A6 LRRC66 ISLR NPIPA8 ACTL7A OR51I2 FAM153A GSC CPLX3 TTC22 MUC5B RHOXF2 SYTL4 TBXA2R HSD17B13 FKRP KCNK3 MEGF9 YPEL5 DMRTC1 SERPINB8 DDX5 NOTCH2NLB SLC38A10 DES
PNMA5 SIRPB2 NT5DC3 APBB1IP OPN5 CALR3 CCNB3 RAET1G PLN LGALS2 OR10R2 IQUB NPR3 SERPINA9 TMC3 GJD2 SLC22A10 TLR7 PDIA2 BRDT LOC102724877 ANAPC15 DMRTB1 KRT13 MUC13
CFAP184 PRTN3 LCN1 TCEAL4
